# BRD-K83670234_-666_MCF7_24.0_h_10.0_um

Organism: Homo sapiens
Source: Harmonizome dataset LINCS L1000 CMAP Signatures of Differentially Expressed Genes for Small Molecules
Set type: small molecule perturbation
Association: gene-small molecule associations by differential expression of gene following small molecule perturbation
Measurement: gene expression by L1000 assay

Increased expression (106):
1060P11.3 A2M ACP3 ADD3 ALDH1A3 ALDH5A1 ANGPTL2 ANXA1 APOLD1 AQP1 AREG ARL4C ARPP19 ATF3 ATRX BHLHE40 BTG3 CA4 CADM1 CAMK2N1 CAV1 CCL4 CCL5 CCND2 CD46
CFD CKB CLC CLEC2B COL11A1 COL1A2 COL3A1 COL4A5 COL5A2 COLEC12 COPA CPE CXADR DAB2 DEFA4 DKK3 DPYSL3 EMP1 ENPP2 EPAS1 ERBB4 EXPH5 FHL1 FLT1 FOS
FST GADD45A GASK1B GATA6 GPM6A GPNMB GPR183 H1-2 H2BC5 HLA-DQA1 HOPX ID1 ID4 IGFBP5 IGFBP7 JCAD KCNJ2 KCNMA1 LMO3 LRRC17 MAOA MDFIC MEIS2 NR2F1 NR3C1
NTS OLFM4 PCK1 PCP4 PDGFD PEA15 PLA2G2A PLN PLVAP PRKACB RCBTB2 REG3A RGCC RGS1 RGS5 SCD5 SCUBE2 SDC2 SNAI2 SPARC SPARCL1 SST ST18 STC1 SULF1
THY1 TIMP3 TKTL1 TMEM158 TRIM2 VEGFA

Decreased expression (117):
UBE2C TOP1 JMJD6 ARMCX6 VAT1 TBX2 UGCG ARFIP2 COMMD4 CCNF TUBB HSPA8 CDC25B TP53 SYNCRIP MGAT2 TMT1A IGF1R SPDEF GCH1 LAP3 SUV39H1 POLE2 MRPL12 CDC123
CDC25A SNRPB2 SLC16A3 DLGAP5 CDKN1B POU2AF1 ABCF3 TBP GATA3 DNAJB1 DBF4 HOXC6 DDX39A TFPI RET TNFSF10 NUP62 TACSTD2 UTP3 RPL36AL SERPINB9 PPFIBP2 CYP1B1 GABPB1 IGFBP4
BAMBI TES MYO6 CSK DCPH1 EIF5A NRIP1 RETREG1 TSPYL5 MTDH PROM1 TSKU ERBB3 KYNU MYH10 RPP25 NNMT LY6E CXCL12 TOP2A TFF1 CENPA BAZ1A PARP2 GSPT2
SNRPE SERPINB5 APEX1 NR2F2 CEACAM5 PLK1 CTSH SIX1 IMP3 SERPINB3 FOXO3 HAUS4 TCN1 KRT7 MARCKS TIPIN XPO7 NCOA3 CRK TIMM9 DNAJC12 KRT15 ZMYND8 BEX3 CCNA2
APPBP2 PXDN IGHM BEX1 TXLNA SCAND1 KRT14 ESR1 ABL1 CA12 ADGRG6 XBP1 AURKA WFDC2 OXLD1 UBE2S CDH3
